CRCGN015_MCF10A.TP53.M_24H:J20
Homo sapiens, Harmonizome dataset Carcinogenome Chemical Perturbation Carcinogenicity Signatures

simazine 34.02 um perturbation at 24 h in MCF10A.TP53.M (Carcinogenome)

Set type: small molecule perturbation
Association: gene-small molecule perturbation associations by differential expression of gene following small molecule perturbation
Measurement: gene expression by L1000 assay

Increased expression (46):
PPARG, SLC25A14, ST3GAL5, SPAG4, WIF1, CLNS1A, AKT1, KDM5A, THAP12, NARS2, AAMDC, PSMD2, DPH2, ALG8, PKN1, EMSY, RSF1, HBB, FOXM1, PDLIM1, MS4A4A, CHST7, DHCR7, RRP12, LDHA,
FAM13A, SPA17, MKNK1, FHL5, NDUFC2, CD36, SPATS2, MRC1, ARID4A, EPS8, SEPSECS, APOOL, NRN1, MTARC1, BAX, PSME2, APPL2, F8, GNA15, NTS, HEY1

Decreased expression (20):
- AKR7A2 (aldo-keto reductase family 7 member A2)
- TUBB6 (tubulin beta 6 class V)
- CAB39 (calcium binding protein 39)
- AKR7A3 (aldo-keto reductase family 7 member A3)
- PMM2 (phosphomannomutase 2)
- HIF1A (hypoxia inducible factor 1 subunit alpha)
- BLCAP (BLCAP apoptosis inducing factor)
- ACAA1 (acetyl-CoA acyltransferase 1)
- RPS5 (ribosomal protein S5)
- LINC02762 (long independently transcribed non-coding RNA 2762)
- EPHX2 (epoxide hydrolase 2)
- VNN1 (vanin 1)
- PTH1R (parathyroid hormone 1 receptor)
- RAI14 (retinoic acid induced 14)
- ANXA2 (annexin A2)
- PNRC2 (proline rich nuclear receptor coactivator 2)
- LRCH3 (leucine rich repeats and calponin homology domain containing 3)
- SPIB (Spi-B transcription factor)
- CERS2 (ceramide synthase 2)
- CD79B (CD79b molecule)
